# Profile 10Mo Old Manfhet GSE123116 1

Organism: Mus musculus
Source: Enrichr library RNAseq Automatic GEO Signatures Mouse
Set type: genes differentially expressed between conditions of a GEO RNA-seq study

Up-regulated or higher (250):
Jak3, Pitpnm1, Gdf10, Gm3362, Mt2, Pglyrp1, S100a11, Cyp17a1, Zfp423, Tnxb, Gm7329, Zdhhc8, Svep1, Sdhaf1, Chst11, Arhgap44, Rps6ka5, Cpeb2, Col1a2, Ccdc157, En2, Ppp1r12b, Cnksr3, Mt1, Gabra3,
Wnt5a, Tagln, Crat, Pdk4, Mup-ps16, Unc13b, Col6a1, Rps12, Ttc39a, Ltbp3, Tor3a, Col3a1, Dnajc10, Myo15b, Dsn1, Piezo1, Hunk, Ccdc3, Kctd17, Col6a2, Flvcr1, Ccnyl1, Ccdc80, Peg3, Palm,
Dio1, Mogat2, Cacng7, Adamts2, Cdc42ep3, Cgref1, Rcn3, 1810055G02Rik, Tuba8, Ube2e2, Cavin3, Synpo2, Smoc2, Slc36a4, Enc1, Fam13c, Nans, Mypop, Synpo, Mthfr, Tmem120a, Htra1, Fblim1, Tln2, Hmgb3,
Dpy19l1, Cd9, Rab30, Epha3, Prox1, Klhl25, Col6a6, Ifi206, Mcm2, Slit3, Klhdc8a, Hcn2, Polr2d, Tspan13, Tead1, Me1, Rad9a, Corin, Dip2a, Cyp4a31, Ndn, Wfs1, Ptgfrn, Cdc42se2, Oip5,
Ldaf1, Mxra8, Mitf, Dipk1b, Atp1a2, Slc1a5, Serpine1, Acta2, Dnm1, Myl9, 4930579G24Rik, Dynlt1b, Timp2, Lpar1, Gpx3, Tmem43, BC030867, Scamp5, Mmp2, Ppic, Vim, Lratd2, Cdh18, Col6a5, Mrgprf,
Xk, Hycc1, Cacnb3, Efemp2, Pmepa1, Trim46, Gm20431, Slc4a1, Or5m5, Nudt18, G0s2, Trim7, Dck, Tmlhe, Nol3, S1pr2, Dpt, Zbtb42, Cpxm1, Des, Ric8b, Megf8, Phldb1, Cdk1, Lad1,
Mtnr1a, Dbndd2, Tnc, Plin5, Lum, Emp1, Islr, Cfap53, Ccdc120, Map3k13, Spryd3, Slc39a5, Col12a1, Bbx, A130051J06Rik, Hsdl2, Ndrg4, Rtl8a, Col1a1, Ehd2, Dlec1, Baiap2, Rasl11b, Art4, Tubb6,
Tpm1, Lrrc14b, Zfp78, Htra3, Ccdc149, Postn, Fbln2, Slc35b4, Thbs3, Kif2c, Ldb3, Zbtb7c, Impa2, Samd10, Gsn, Chpf, Phf11b, Lynx1, Camk2n2, Mical2, Smox, Cda, Ssc5d, Astn1, Fxyd3,
Ocstamp, Arhgap11a, Ptpn14, Mmp23, Rps27a-ps2, Fbln7, Lrfn3, Peg10, Bcl2l14, Edem2, Fndc3b, Tlr12, Actg2, Cux2, Glis3, Fstl1, Pdgfc, Cdkn1a, Thsd7a, Sec24d, Arl2bp, Gm5177, Plscr4, Fbn1, Prom1,
Rhbdf1, Slc6a8, Dpep1, Crls1, Col5a2, B430305J03Rik, Cavin1, Fbln5, Mfsd6, Clip3, Lrrc17, Rab34, Tcf19, Gm10163, Gpr153, Ak1, Mdfic, Slc35f2, Tmem245, Fam131c, Nptx1, Col6a3, Creb3l4, Syt12, Creb5

Down-regulated or lower (250):
Tstd1, Limd2, Zfp141, Dsg1c, Hoga1, Vgll4, Zfp619, Rgn, Ces1g, Ppat, Pop1, Rps12-ps3, Armh4, Sdc2, Ang, Ctf2, Tulp2, Banp, Zfp612, Sqor, Cela1, Pigr, Chac2, Gm4956, Fau,
Fras1, Ninj1, Cebpa, BC029214, Fam193a, Manf, Kng2, Angptl3, Card6, Rpl10, Rdh9, 9130230L23Rik, Lamc3, Lrig1, Agxt, Mid1ip1, Ank3, Ppp1r3f, Gm15793, Slc43a1, Supt7l, Slco2a1, Ces3b, Mug2, Afmid,
Serpind1, Ddah1, Cib3, Cyp1a2, Fbl-ps2, Habp2, Gstm6, Acsm5, Arl4d, Grid1, Gm29216, Cfap20, Zfp408, Unc93a, Sell, Rdh5, Rd3, Gm15653, Fgfr2, Gm15429, Gpx6, Lypd1, 2610528J11Rik, Gm10052, Dpy19l3,
Slc13a2, Fbxo34, Alyref2, Kng1, Ptgds, Zfp84, Cyp2g1, Pla1a, mt-Co2, Pcsk9, Zfhx2, Gm14391, Sucnr1, Gapdhrt, Cyp2c68, Trhde, Acadsb, Abat, Aass, Gm17022, Nmd3, Gstt3, Sh3gl2, Arrdc4, Tti2,
Scn8a, Cxcl13, Cyp2c70, Uox, Cyp2j6, Tifa, Tle4, Irf2, Galt, Wdr45b, Osbp2, Cyp2c50, Ncam2, Zfp809, Dlgap1, Rbm15b, Dhrs7l, Gm20547, Igkv1-117, RP23-234F23.1, Cd209b, Gm17970, Ankzf1, Lsm6, Nr0b2,
Cyp2c69, Ccl9, Slc10a5, Cyp2c53-ps, Sult2a8, Dsg2, Cyp2c67, Cep162, Cyp4a12b, Scnm1, Hmgcr, Ass1, Rasa3, RP23-193M8.3, Zcchc2, Arg2, Dock3, Gm6136, Arfrp1, Adh4, Cxxc1, Hamp2, Pxmp2, Cdc5l, GM43796,
Gm21973, Clcc1, Psenen-ps, Kiz, Kalrn, Rmp24, Gm20523, Syt1, Pcdhgb6, Taf9, Nat8f7, Arid5b, Onecut1, Gm14325, Gstm7, Shroom1, F7, Cyp2c54, Zfp972, Alas1, Rsrc1, Ms4a1, Obox4-ps2, Hpgd, Ces2a,
Ptpn3, Arrdc3, Sra1, Igha, Rpl36a-ps2, Atg3, Pou2af2, Inmt, Agxt2, Epha5, Aldh1l1, Nostrin, Gm7463, Use1, Bhlhe41, Rps27rt, Dct, Ilf3, 1110059G10Rik, Sult1a1, Narf, Zfp868, Myo10, Nsa2, Lipc,
Nox4, Rgs3, Mbd1, Zbed6, Klf12, Adam11, Rgs20, Ivd, Nkx2-6, Il21r, Eprs1, Zfp110, Gcat, Gm7652, Gbp11, Abca14, Hsd3b5, Afm, Clec2d, Leng1, Casp6, Bhlhe40, Gm28900, Kmt2e, Hhex,
Rbm3, Ugt2a3, Slc26a4, Cyp2c23, Gm2026, Enpp2, Lrtm1, Gm43596, Lect2, mt-Nd3, Il12rb1, Chlsn, Rlf, Slc22a30, Gcnt2, Dusp4, Spred1, Gprc5c, Grm8, Ropn1l, Echdc3, Akr1d1, Gm4202, Clec2h, Gm5641

Study: GSE123116
